# Carboplatin-6 mg/kg in Saline-Rat-Bone marrow-3d

Organism: Rattus norvegicus
Source: Enrichr library DrugMatrix
Set type: genes differentially expressed in rat or human cells and tissues after a compound
Resource: https://ntp.niehs.nih.gov/drugmatrix/

Up-regulated or higher (377):
Aasdhppt, Actr10, Alox15, Alox5ap, Amfr, Ankib1, Ankrd13c, Anxa1, Apoa1, Araf, Arf4, Arih1, Arl8b, Arrb2, Atic, Atp1b3, Atp2b1, Atp5f1a, Atp5f1c, Atp5mc1, Atp5mc3, Atp5mf, Atp5pb, Atp5po, Atp6v0b,
Atp6v1f, Babam2, Banf1, Bcas2, Bin1, Bkgd, Bpgm, Bri3, Bst1, Btbd1, Btf3, Bud31, Bzw2, C10h5orf15, C18h18orf32, C1qc, Ca2, Ca3, Calm2, Canx, Cavin2, Cbll1, Cbln2, Ccl6, Cd1d1,
Cd36, Cd44, Cd48, Cd63, Cd74, Cdc42ep3, Cdc50a, Cdca4, Cdk1, Cept1, Cert1, Cfl1, Chchd3, Chd4, Churc1, Ciao2a, Ciao2b, Cib1, Cks2, Clk3, Clta, Cltc, Cmpk1, Cnot10, Cnot7,
Copa, Cox18, Cox5a, Cox7b, Cr1l, Creg1, Cs, Cstb, Ctbp1, Ctla2a, Ctsh, Cycs, Dazap1, Ddx27, Ddx42, Ddx6, Dhrs11, Diaph1, Dnaja2, Dnajc8, Dnajc9, Dnase1l3, Dstn, Dusp11, Dusp7,
Dync1i2, Dync1li2, Eef1b2, Eef1e1, Eif2s2, Emb, Esd, F5, Fam111a, Fam117a, Fam174a, Fam76a, Farsb, Fbxl5, Fbxo9, Fcna, Fech, Fgl2, Fhl1, Fmc1, G3bp2, Gabarap, Gbe1, Gch1, Gclm,
Gdi2, Gins1, Glod5, Glul, Gpcpd1, Gripap1, Grpel1, Gstp1, Gtf2h5, Gypc, H2ax, Hemgn, HIAT1, Hmbs, Hmgb1, Hmgb2, Hnrnpa1, Hnrnpf, Hnrnpk, Hp, Hprt1, Hrg, Hsbp1, Hspe1, Hypk,
Ibsp, Id2, Impact, Ipo7, Irf9, Isca1, Ivns1abp, Jagn1, Kansl1l, Kdelr2, Krcc1, Lage3, Lbr, Lcp1, Ldhal1, Lgals3, Lilrb4, Llph-ps1, LOC100910973, LOC120101643, LOC498277, LOC690109, Lsm3, Lypla2, Lyz2,
Maf, Maf1, Marchf6, Marcks, Mdh2, Memo1, Mfn2, Mgat3, Mgst1, Mier1, Mmp14, Mmp2, Morc3, Mrfap1, Mrpl18, Mrpl53, Mrps11, Mrps35, Mtch2, Mthfd2, Mtmr2, Mtx2, Mvk, Myl11, Ndufa5,
Ndufb10, Ndufb11, Ndufb5, Ndufb8, Ndufs6, Ndufv2, Nek9, Nfe2, Nfe2l2, Nin, Nipsnap3a, Nme1, Nme2, Nop10, Npc2, Nptxr, Npy, Nudt4, Nxt1, Orc6, Oser1, Pabir1, Pacc1, Papola, Parp2,
Pcbp1, Pdcd6, Pdcd6ip, Pdlim1, Pfdn1, Pias1, Pkib, Plrg1, Pnrc2, Polr2f, Pon2, Popdc2, Ppp1cb, Prg2, Prpf39, Psma1, Psma2, Psma4, Psma5, Psma6, Psmb4, Psme2, Ptcd3, Pts, Pum2,
Qki, Rab11a, Rab21, Rab5if, Raly, Ran, Rbm18, Rbm3, Rbm39, RBMXRT, Rec114, RGD1561181, Rheb, Rilpl2, Rnasek, Rnasel, Rnaset2, Rnf7, Rnpc3, Rpl10, Rpl10a, Rpl13a, Rpl29, Rpl32, Rpl6,
Rpp14, Rps11, Rps17, Rps20, Rps3a, Rps5, Rps6, Rps7-ps20, Rps8, Rpsa, Rraga, Rsad2, RT1-Da, S100a13, S100a4, Scamp2, Scn4a, Sdcbp, Sec11a, Sec11c, Sec31a, Selenof, Selenoh, Selenop, Selenow,
Sephs2, Sh3bgrl3, Slc30a9, Slc40a1, Smim14, Smox, Snrnp27, Snrpb, Snrpel1, Snw1, Snx2, Snx3, Snx5, Sod1, Son, Sparc, Spp1, Srgn, Srsf11, Ssna1, Ssr2, St3gal5, Stmn1, Stmp1, Stradb,
Stx7, Sub1, Swi5, Sypl1, Tacr1, Tagln2, Taldo1, Tarbp2, Tceal8, Tcp11l2, Tfrc, Tk1, Tmed2, Tmed7, Tmem256, Tnc, Tnfsf13, Tomm22, Tpm2, Tpm4, Tram1, Trappc13, Trim5, Trir, Tsc22d3,
Tsc22d4, Tspan8, Tuba1b, Txn1, Uba3, Ube2b, Ubl3, Ubxn6, Ugp2, Uqcrh, Urod, Usp1, Usp33, Usp5, Vdac3, Vim, Vmp1, Vps51, Wdr13, Ybx3, Yipf4, Yipf5, Ypel4, Zfc3h1, Zfp330,
Zfp638, Zranb2

Down-regulated or lower (223):
Abcf1 Acta2 Adam15 Adora3 Akr1a1 Alad Alas2 Anp32a Anp32e Ap2m1 Arap1 Arhgdib Arhgef12 Asb8 Atf6b Bach1 Baz1b Bloc1s2 Blzf1 Bnip3l Brpf1 Btg2 C1qbp Calm3 Capg
Cd37 Cdipt Cdv3l1 Cenpt Cep85 Chordc1 Clk4 Cln6 Cnn2 Cnot8 Cnot9 Cnp Coa5 Cops6 Copz1 Cotl1 Ctdsp1 Cuta Cxxc5 Cyb561a3 Dapk1 Dennd4b Dennd5a Dhrs1 Dhx16
Dkc1 Dusp2 Dut Eif2s1 Eif3g Eif5 Emc10 Emc6 Erp29 Etnk1 Exosc4 Fam120a Fcnb Fen1 Fermt3 Flna Fos Fth1 Fundc1 Furin Gars1 Gata1 Gda Git2 Gnb1
Gpsm3 Grk2 Grn Gtpbp2 Hck Hmga2 Hnrnpm Hopx Hspa5 Hspa8 Incenp Ints14 Ip6k1 Jchain Kansl2 Kat2b Kcnn4 Kel Khk Kmt5c Lamtor1 Lamtor2 Laptm5 Lcn2 Ldha
Lig1 LOC366772 LOC682398 LOC685548 Lrg1 Lsm8 Lsp1 Macroh2a1 Map2k1 Mbd3 Med25 Mpp1 Msl2 Mvd Myadm Mybl2 Myh9 Ncaph2 Nlgn2 Nop53 Notch2 Numa1 Nup210 Ostf1 Pan3
Papss1 Pecr Pgap6 Pgls Pik3cd Pip4k2a Pitpnb Plac8 Ppa1 Ppp1r18 Ppp1r9b Prcc Prdx2 Prelid1 Prkd3 Prph Prr13 Prr14 Psmb3 Psmc4 Psmd11 Psmd13 Psmd2 Psme4 Psph
Ptp4a3 Ptpn6 Puf60 Pygo2 Rassf5 Rgs2 Rhog Rnf10 Rnpep Rnps1 Rpl12 Rpl35a Rpl39 Rps10 Rps15 Rps19 S100a9 Sae1 Sdf2l1 Septin1 Septin9 Serf2 Sf3b2 Sfpq Sike1
Slc6a18 Slpi Smco4 Spc24 Sptbn1 Srd5a3 Stk10 Sumo3 Supt16h Syk Tardbp Tbc1d2b Tfdp1 Timm8a1 Tle5 Tmem134 Tmem14c Tmem223 Tmem50a Tmpo Tnip1 Tnpo3 Tob2 Top1 Tor1aip1
Tpcn1 Tpt1 Trim28 Triobp Tsen34 Tubb4b Tubb5 Txnip Ubl4a Ubqln4 Ucp2 Unc93b1 Vdac2 Wbp2 Wdr83os Wipf1 Xpo7 Ypel3 Ywhag Zbtb7a Zfp219 Zfp36 Zfp36l1
